Gene list: BRD-K76236182_-666_MCF7_24.0_h_10.0_um
Species: Homo sapiens
Database: Harmonizome dataset LINCS L1000 CMAP Signatures of Differentially Expressed Genes for Small Molecules
Set type: small molecule perturbation
Association: gene-small molecule associations by differential expression of gene following small molecule perturbation
Measurement: gene expression by L1000 assay

Increased expression (120):
- NUPR1 (nuclear protein 1, transcriptional regulator)
- CTSL (cathepsin L)
- PRSS8 (serine protease 8)
- S100A6 (S100 calcium binding protein A6)
- CYP1B1 (cytochrome P450 family 1 subfamily B member 1)
- PYGL (glycogen phosphorylase L)
- TFAP2A (transcription factor AP-2 alpha)
- IFI16 (interferon gamma inducible protein 16)
- GABBR1 (gamma-aminobutyric acid type B receptor subunit 1)
- CD55 (CD55 molecule (Cromer blood group))
- SYBU (syntabulin)
- S100A14 (S100 calcium binding protein A14)
- S100A4 (S100 calcium binding protein A4)
- BASP1 (brain abundant membrane attached signal protein 1)
- RHOQ (ras homolog family member Q)
- CLCN3 (Cl-/H+ antiporter 3)
- IER5 (immediate early response 5)
- CFB (complement factor B)
- COL4A5 (collagen type IV alpha 5 chain)
- SCNN1A (sodium channel epithelial 1 subunit alpha)
- CD163 (CD163 molecule)
- LMO3 (LIM domain only 3)
- LDHB (lactate dehydrogenase B)
- SOX4 (SRY-box transcription factor 4)
- TSKU (tsukushi, small leucine rich proteoglycan)
- C3 (complement C3)
- SAT1 (spermidine/spermine N1-acetyltransferase 1)
- DEFA5 (defensin alpha 5)
- AKR1B1 (aldo-keto reductase family 1 member B)
- LDOC1 (LDOC1 regulator of NFKB signaling)
- STC1 (stanniocalcin 1)
- NELL2 (neural EGFL like 2)
- SOX11 (SRY-box transcription factor 11)
- FZD2 (frizzled class receptor 2)
- PGM1 (phosphoglucomutase 1)
- IL32 (interleukin 32)
- CAMK2N1 (calcium/calmodulin dependent protein kinase II inhibitor 1)
- PFKM (phosphofructokinase, muscle)
- DUSP4 (dual specificity phosphatase 4)
- LGALS3 (galectin 3)
- MUC5B (mucin 5B, oligomeric mucus/gel-forming)
- LAMB1 (laminin subunit beta 1)
- CXCL8 (C-X-C motif chemokine ligand 8)
- KRT19 (keratin 19)
- ALDOC (aldolase, fructose-bisphosphate C)
- MAP1B (microtubule associated protein 1B)
- DPYSL3 (dihydropyrimidinase like 3)
- 1060P11.3
- WLS (Wnt ligand secretion mediator)
- IGFBP6 (insulin like growth factor binding protein 6)
- CAPG (capping actin protein, gelsolin like)
- SCGB2A1 (secretoglobin family 2A member 1)
- SYNGR3 (synaptogyrin 3)
- WFDC2 (WAP four-disulfide core domain 2)
- ERBB2 (erb-b2 receptor tyrosine kinase 2)
- DDIT4 (DNA damage inducible transcript 4)
- HMOX1 (heme oxygenase 1)
- PLAU (plasminogen activator, urokinase)
- SQSTM1 (sequestosome 1)
- SLC67A1 (solute carrier family 67 member 1)
- LOXL2 (lysyl oxidase like 2)
- ENO2 (enolase 2)
- TRAF5 (TNF receptor associated factor 5)
- DHRS7 (dehydrogenase/reductase 7)
- ST6GALNAC2 (ST6 N-acetylgalactosaminide alpha-2,6-sialyltransferase 2)
- ABCC3 (ATP binding cassette subfamily C member 3)
- S100A10 (S100 calcium binding protein A10)
- SLC39A8 (solute carrier family 39 member 8)
- SLC2A6 (solute carrier family 2 member 6)
- TUBB2B (tubulin beta 2B class IIb)
- CFD (complement factor D)
- CEACAM6 (CEA cell adhesion molecule 6)
- HMGCS1 (3-hydroxy-3-methylglutaryl-CoA synthase 1)
- FADS2 (fatty acid desaturase 2)
- SOD2 (superoxide dismutase 2)
- FSD1 (fibronectin type III and SPRY domain containing 1)
- SERPINA1 (serpin family A member 1)
- FADS3 (fatty acid desaturase 3)
- LDLR (low density lipoprotein receptor)
- SGK1 (serum/glucocorticoid regulated kinase 1)
- MVP (major vault protein)
- FN1 (fibronectin 1)
- ZFP36L1 (ZFP36 like 1 zinc finger CCCH-type)
- VIM (vimentin)
- OLFM4 (olfactomedin 4)
- FOXO4 (forkhead box O4)
- FCGBP (Fc gamma binding protein)
- LRP4 (LDL receptor related protein 4)
- AKAP12 (A-kinase anchoring protein 12)
- UBE2L6 (ubiquitin conjugating enzyme E2 L6)
- L1CAM (L1 cell adhesion molecule)
- SNAI2 (snail family transcriptional repressor 2)
- SELENBP1 (selenium binding protein 1)
- VAT1 (vesicle amine transport 1)
- PALLD (palladin, cytoskeletal associated protein)
- UCHL1 (ubiquitin C-terminal hydrolase L1)
- PLXNA1 (plexin A1)
- FBLN1 (fibulin 1)
- QPCT (glutaminyl-peptide cyclotransferase)
- ZNF91 (zinc finger protein 91)
- RAP1GAP (RAP1 GTPase activating protein)
- GLRX (glutaredoxin)
- DNAJC12 (DnaJ heat shock protein family (Hsp40) member C12)
- GYPC (glycophorin C (Gerbich blood group))
- MMD (monocyte to macrophage differentiation associated)
- FADS1 (fatty acid desaturase 1)
- SCGB1D2 (secretoglobin family 1D member 2)
- KRT81 (keratin 81)
- RAB29 (RAB29, member RAS oncogene family)
- SLC2A3 (solute carrier family 2 member 3)
- PAM (peptidylglycine alpha-amidating monooxygenase)
- LGALS1 (galectin 1)
- ANXA4 (annexin A4)
- PCCA (propionyl-CoA carboxylase subunit alpha)
- CA12 (carbonic anhydrase 12)
- DTX4 (deltex E3 ubiquitin ligase 4)
- DST (dystonin)
- CDKN1A (cyclin dependent kinase inhibitor 1A)
- ITGA3 (integrin subunit alpha 3)
- CFTR (CF transmembrane conductance regulator)

Decreased expression (54):
ADI1, APP, ARL6IP1, ASF1B, ATAD2, ATG3, BIRC5, CA2, CCNA2, CDC6, CDCA4, CDK1, CYTL1, DBF4, DCXR, DTL, DUT, FANCG, FOXM1, GINS2, GUCY1A1, H2AX, H4C3, HMGB2, ICAM3,
KIF14, LIG1, LTF, MAD2L1, MCM10, MCM4, MCM5, MCM7, MELK, MYCBP, NDUFAB1, OIP5, PBX3, PLK1, POLE2, POLE3, POSTN, PPIF, RAD51, RER1, RFC5, RNASEH2A, SMC2, SPRR1A, SPRR3,
THBS1, TMPO, TRIP13, ZDHHC6
